Organism: Homo sapiens
Source: Enrichr library LINCS L1000 Chem Pert Consensus Sigs
Set type: genes differentially expressed after treatment with a drug or compound
Resource: https://maayanlab.cloud/sigcom-lincs/#/Download

Up-regulated or higher (234):
AASDHPPT, ACTA2, ACYP2, ADK, AGA, AHR, AIMP2, ALCAM, ALDH2, ALDH3A1, ALDH6A1, ALG5, AMIGO2, ANKRA2, ARG2, ARHGEF2, ARL1, ARMCX1, ASNS, ASS1, ATF1, ATF4, ATP5F1C, AUTS2, AZI2,
BANK1, BCAT1, BET1, BEX1, BEX4, BLNK, BUD31, C2CD2, CA2, CBS, CCDC59, CCNB1IP1, CCPG1, CD200, CEBPG, CGRRF1, CHAC1, CLGN, CLIC4, CNIH1, COMMD10, COX7A2L, CPA3, CREB3L2, CST3,
CSTA, CTBS, CTH, CXCL12, CYB5A, DCUN1D4, DCXR, DDIT3, DDIT4, DEPTOR, DMAC2L, DNAJB14, DNAJB9, DNAJC12, DNTT, DSE, E2F2, EAPP, EBAG9, ECI1, EIF1, EIF1AY, EIF1B, EIF2S2, EIF4E,
EIF4EBP1, EIF5, ENOPH1, ENPP2, ERP29, EXOSC8, FAM216A, FBXL4, FCER1A, FGL2, FIS1, FKBP11, G0S2, GDF15, GFPT1, GHITM, GOLGA5, GOT1, GPR37, GRB10, GUCY1A1, HAX1, HBD, HDDC2, HERPUD1,
HSPA13, IBTK, IFRD1, IFT20, INHBE, JCHAIN, KCNE4, KDM5D, KYAT3, LARP6, LAT2, LDB2, LEPR, LIAS, LMAN1, LMO4, LRRC17, LRRC8D, LY86, LYPLA1, MAGEH1, MAT2B, MBP, MID1IP1, MINDY3,
MNDA, MOCOS, MRPL48, MTHFD2, MTMR6, MUC5AC, MYNN, MZB1, NDUFS4, NEBL, NID2, NMD3, NNMT, NR1D2, NUCB2, NUPR1, OGT, OLFML3, OXR1, PCCB, PCK2, PCP4, PENK, PHGDH, PIGK,
PKP4, PLAAT3, PLCB1, PMAIP1, POU2AF1, PPA2, PPIC, PRNP, PROM1, PROSER1, PSAT1, PSPH, PTER, PTS, PXMP2, PYCR1, RAB40B, RAP1GDS1, RCAN1, RCN1, RDH14, RGS4, RHOT1, RIOX2, RNF139,
RPS27L, RSL24D1, RTN1, RWDD1, SAR1B, SEC24D, SEL1L, SEL1L3, SEPHS1, SERP1, SGPL1, SH3YL1, SHMT2, SIAH1, SIAH2, SLAMF7, SLC1A4, SLC1A5, SLC35B1, SLC38A1, SLC38A2, SLC3A2, SLC7A1, SLC7A11, SLC7A5,
SRPRB, STC2, SYT1, TBL1X, TCEA1, TENT5C, TGIF1, THY1, TIMM9, TMEM267, TMEM39A, TMEM47, TPBG, TPD52L1, TRAM1, TRIB3, TRPS1, TSC22D3, TSPYL5, TXNDC15, TXNL1, UFL1, UFM1, WASF1, WDR41,
XBP1, XPOT, XYLT1, ZCCHC8, ZFAND1, ZNF277, ZNF451, ZNF652, ZZZ3

Down-regulated or lower (248):
HSPA6, CKB, PLIN2, MARCKSL1, IGSF3, LAMA5, GYS1, BMP2, TRIB2, SPRR1B, AQP3, CTSV, RRAD, RBMS1, LYPD3, ITPKB, PSMD2, NAV2, TNFAIP2, MAGEA6, NDRG1, ENO2, TUBB2A, IFI6, SWAP70,
MMD, TPST1, KIF14, LPCAT1, SLCO4A1, TKTL1, BIRC3, RFTN1, DLX2, CASP10, GOLGA8A, TCIM, IFI16, IKBKE, JUN, TACSTD2, PRSS21, MYBL1, MMP1, NELL2, MAMLD1, LTB, FABP1, BCL3, TLE1,
PLAT, SRPX, RASSF2, VNN1, FABP7, ACKR3, PRAME, MAGEA3, EGLN1, CEACAM7, ALDOC, CARD10, TK1, NASP, DTL, HMG20B, MAGEA1, TUBB4B, TNIK, L1CAM, CEACAM6, SLC75A1, HK2, MICAL1, GPRC5B,
MYBL2, TAPBP, CTSA, TNC, RUNX3, CAV2, ISG15, CCL20, COL7A1, HLA-B, SLC43A3, C3, ADM, DMBT1, LRP4, FGFR3, CCL2, PLEKHA1, IFI27, FEN1, CA9, IGF2BP3, LAPTM4B, BST2, SGK1,
MOXD1, DMD, TUBB3, TNFAIP3, PODXL, OAS3, ABCC1, TCIRG1, ECM1, EMP3, PFKFB3, GABRE, GEM, PBXIP1, IFI44L, LSS, B4GALT5, IL27RA, STC1, ENAH, ANPEP, CXADR, IFIT1, SOD2, GPRC5A,
ABCA1, SLC25A1, CYTH1, RRM2, IER3, SERPINE2, TBC1D4, CD9, TNIP1, SOCS1, MAGEA12, FXYD3, IFIH1, MAST2, PHLDA2, P4HA2, MAF, WWTR1, NFE2L3, TPD52, TNFSF10, SLC6A8, PMEPA1, FAM50A, PARP12,
LYPD1, CD83, LAMC2, STX3, TRIP13, CXCL1, CXCL8, HERC5, SDC4, ICAM1, MX1, LTBP3, TIPARP, HMOX1, TRIM14, PI3, ALDH1A2, WFDC1, VCL, TBX3, MMP3, BNIP3, HSPB8, MICALL2, ALDOA,
RELB, DNAJB1, ZFP36, MAGEA4, CAV1, IFI44, EHD1, ID1, IL32, TYMP, ITK, GPNMB, HSPB1, COLEC12, SEMA3C, SYNPO, MX2, TMEM158, ARHGEF18, PMP22, CLEC2B, TAP1, NRN1, CDK2, S100A7,
FLNA, PLXNA1, CSRP2, MSX1, GPI, HOMER3, PDZK1IP1, ABLIM1, FADS3, CEACAM1, EMP1, LUM, DNAJA1, GBP2, IFIT3, LEF1, NR4A1, PKM, GPM6A, MVP, S100A10, AKAP12, PLCB3, ID3, MICB,
KRT17, RHOB, EFNA1, FOSL1, FOSB, FTSJ3, MMP10, TRIB1, CXCL6, QPCT, JUNB, CCL5, CXCL5, IRF7, PLA2G2A, EDNRB, ZC3H12A, NFKBIA, HSPA1A, PLTP, MMP7, RASGRP1, PIK3CD

Gene set: TPCA-1
